CPC001 HA1E 6H-pi 828-10.0
Homo sapiens, Enrichr library LINCS L1000 Chem Pert

Set type: genes differentially expressed after treatment with a drug or compound
Resource: https://clue.io/

Up-regulated or higher (85):
- ACO2 (aconitase 2)
- ADAM11 (ADAM metallopeptidase domain 11)
- AFF1 (ALF transcription elongation factor 1)
- AKAP13 (A-kinase anchoring protein 13)
- ALOX5AP (arachidonate 5-lipoxygenase activating protein)
- AMPD3 (adenosine monophosphate deaminase 3)
- AOX1 (aldehyde oxidase 1)
- AP1S1 (adaptor related protein complex 1 subunit sigma 1)
- APOE (apolipoprotein E)
- APOF (apolipoprotein F)
- CAPN1 (calpain 1)
- CAPN10 (calpain 10)
- CCND2 (cyclin D2)
- CDC14A (cell division cycle 14A)
- CENPN (centromere protein N)
- CEP104 (centrosomal protein 104)
- CTTN (cortactin)
- CXCL5 (C-X-C motif chemokine ligand 5)
- CYP2E1 (cytochrome P450 family 2 subfamily E member 1)
- DDR2 (discoidin domain receptor tyrosine kinase 2)
- DLD (dihydrolipoamide dehydrogenase)
- ENTREP3 (endosomal transmembrane epsin interactor 3)
- ETV2 (ETS variant transcription factor 2)
- FOSL2 (FOS like 2, AP-1 transcription factor subunit)
- GJD2 (gap junction protein delta 2)
- GRIK1 (glutamate ionotropic receptor kainate type subunit 1)
- HK1 (hexokinase 1)
- HSPA1L (heat shock protein family A (Hsp70) member 1 like)
- HUS1 (HUS1 checkpoint clamp component)
- IDH3A (isocitrate dehydrogenase (NAD(+)) 3 catalytic subunit alpha)
- IDUA (alpha-L-iduronidase)
- ITGB1BP1 (integrin subunit beta 1 binding protein 1)
- ITGB2 (integrin subunit beta 2)
- ITGB3 (integrin subunit beta 3)
- ITPR1 (inositol 1,4,5-trisphosphate receptor type 1)
- KCNN4 (potassium calcium-activated channel subfamily N member 4)
- KLHL26 (kelch like family member 26)
- KLHL9 (kelch like family member 9)
- L1CAM (L1 cell adhesion molecule)
- LAMP2 (lysosome associated membrane protein 2)
- LEPR (leptin receptor)
- LOX (lysyl oxidase)
- LOXL1 (lysyl oxidase like 1)
- LRFN4 (leucine rich repeat and fibronectin type III domain containing 4)
- MAB21L1 (mab-21 like 1)
- MAP4K1 (mitogen-activated protein kinase kinase kinase kinase 1)
- MAPK1IP1L (mitogen-activated protein kinase 1 interacting protein 1 like)
- MARS1 (methionyl-tRNA synthetase 1)
- MFNG (MFNG O-fucosylpeptide 3-beta-N-acetylglucosaminyltransferase)
- MGRN1 (mahogunin ring finger 1)
- NPAS2 (neuronal PAS domain protein 2)
- NPDC1 (neural proliferation, differentiation and control 1)
- NPHP4 (nephrocystin 4)
- NR4A3 (nuclear receptor subfamily 4 group A member 3)
- NSDHL (NAD(P) dependent 3-beta-hydroxysteroid dehydrogenase NSDHL)
- NUBP2 (NUBP iron-sulfur cluster assembly factor 2, cytosolic)
- OTUB1 (OTU deubiquitinase, ubiquitin aldehyde binding 1)
- P2RY2 (purinergic receptor P2Y2)
- PKP3 (plakophilin 3)
- PNP (purine nucleoside phosphorylase)
- POU4F2 (POU class 4 homeobox 2)
- PPFIBP2 (PPFIB scaffold protein 2)
- PPIA (peptidylprolyl isomerase A)
- PPP2R3B (protein phosphatase 2 regulatory subunit B''beta)
- PPP2R5D (protein phosphatase 2 regulatory subunit B'delta)
- PRNP (prion protein (Kanno blood group))
- PRR14 (proline rich 14)
- PUDP (pseudouridine 5'-phosphatase)
- SKP1 (S-phase kinase associated protein 1)
- STEAP1B (STEAP family member 1B)
- TAF6 (TATA-box binding protein associated factor 6)
- TALDO1 (transaldolase 1)
- TANC2 (tetratricopeptide repeat, ankyrin repeat and coiled-coil containing 2)
- TAX1BP1 (Tax1 binding protein 1)
- TBC1D1 (TBC1 domain family member 1)
- TCF12 (transcription factor 12)
- TCF20 (transcription factor 20)
- TCP11L1 (t-complex 11 like 1)
- TCTA (T cell leukemia translocation altered)
- THOC2 (THO complex subunit 2)
- TMT1A (thiol methyltransferase 1A)
- ZNF492 (zinc finger protein 492)
- ZNF821 (zinc finger protein 821)
- ZNF83 (zinc finger protein 83)
- ZWINT (ZW10 interacting kinetochore protein)

Down-regulated or lower (65):
- ACHE (acetylcholinesterase (Yt blood group))
- ACSBG1 (acyl-CoA synthetase bubblegum family member 1)
- ADH5 (alcohol dehydrogenase 5 (class III), chi polypeptide)
- AHSA1 (activator of HSP90 ATPase activity 1)
- AIMP2 (aminoacyl tRNA synthetase complex interacting multifunctional protein 2)
- AKAP9 (A-kinase anchoring protein 9)
- ANGPT1 (angiopoietin 1)
- AP1M2 (adaptor related protein complex 1 subunit mu 2)
- AP3D1 (adaptor related protein complex 3 subunit delta 1)
- APC2 (APC regulator of Wnt signaling pathway 2)
- AQP1 (aquaporin 1 (Colton blood group))
- ARF1 (ARF GTPase 1)
- ARPC4 (actin related protein 2/3 complex subunit 4)
- ATP2C1 (ATPase secretory pathway Ca2+ transporting 1)
- BMAL1 (basic helix-loop-helix ARNT like 1)
- BTC (betacellulin)
- BTF3 (basic transcription factor 3)
- CALCOCO1 (calcium binding and coiled-coil domain 1)
- CALD1 (caldesmon 1)
- CALML4 (calmodulin like 4)
- CCHCR1 (coiled-coil alpha-helical rod protein 1)
- CENPM (centromere protein M)
- CEP135 (centrosomal protein 135)
- CHMP6 (charged multivesicular body protein 6)
- CHRNB1 (cholinergic receptor nicotinic beta 1 subunit)
- CNDP2 (carnosine dipeptidase 2)
- CORIN (corin, serine peptidase)
- CPS1 (carbamoyl-phosphate synthase 1)
- CRLF2 (cytokine receptor like factor 2)
- CROCC (ciliary rootlet coiled-coil, rootletin)
- CTNND1 (catenin delta 1)
- CYP51A1 (cytochrome P450 family 51 subfamily A member 1)
- DEXI (Dexi homolog)
- DLK2 (delta like non-canonical Notch ligand 2)
- EIF3M (eukaryotic translation initiation factor 3 subunit M)
- ESS2 (ess-2 spliceosome associated protein)
- ETF1 (eukaryotic translation termination factor 1)
- FAM149B1 (family with sequence similarity 149 member B1)
- FBXO9 (F-box protein 9)
- FMO2 (flavin containing dimethylaniline monoxygenase 2)
- FUT3 (fucosyltransferase 3 (Lewis blood group))
- GAPDH (glyceraldehyde-3-phosphate dehydrogenase)
- GATA3 (GATA binding protein 3)
- GFRA2 (GDNF family receptor alpha 2)
- GH1 (growth hormone 1)
- GINS4 (GINS complex subunit 4)
- GRN (granulin precursor)
- HCG4 (HLA complex group 4)
- HEBP1 (heme binding protein 1)
- HLA-DMA (major histocompatibility complex, class II, DM alpha)
- IGFBP1 (insulin like growth factor binding protein 1)
- KLHL21 (kelch like family member 21)
- LINC01565 (long independently transcribed non-coding RNA 1565)
- MELK (maternal embryonic leucine zipper kinase)
- MNAT1 (MNAT1 component of CDK activating kinase)
- NALF2 (NALCN channel auxiliary factor 2)
- OPLAH (5-oxoprolinase, ATP-hydrolysing)
- PLOD3 (procollagen-lysine,2-oxoglutarate 5-dioxygenase 3)
- PPP1R17 (protein phosphatase 1 regulatory subunit 17)
- PRKACA (protein kinase cAMP-activated catalytic subunit alpha)
- SH3BP5 (SH3 domain binding protein 5)
- SNHG20 (small nucleolar RNA host gene 20)
- STK25 (serine/threonine kinase 25)
- TMCO1 (transmembrane and coiled-coil domains 1)
- ZNF586 (zinc finger protein 586)
